Set: PTER
Species: Homo sapiens
Database: Harmonizome dataset CM4AI KOLF21J CRISPRi Gene Perturbation Atlas
Description: phosphotriesterase related.  (NCBI Entrez Gene Database, 9317)
Set type: gene perturbation
Association: gene-gene perturbation associations by differential expression of gene A following perturbation of gene B
Measurement: gene expression by RNA-seq

Increased expression (196):
LURAP1L, UMOD, C8orf48, TMEM100, LRRC56, UCP3, PAX6, DMRTC1B, OLIG3, AZGP1, MGAM2, FGF21, DNAJC5B, IGFL2, BSND, SPINK1, HCRTR1, FABP1, MAGEA2, SULT1A4, GABRA6, MFAP5, ATP1A4, MYL4, MAS1,
LOC105378220, CLCF1, DNAH2, NKD2, SGCG, EIF1AX, PRDM13, ANKRD34A, SLC5A11, KCNE2, CD68, TCP11, GMNC, NPIPA3, ATOH1, CCDC83, SPATA31H1, CPHXL2, LOC112694756, TMEM275, CCN3, PTH1R, GBP2, CLDN16, CAPN9,
PLAAT4, PLPP4, PNMA6E, PRRT1B, CTXND1, OR52P1, GARIN6, H2BW1, ELOA2, RNF227, CXCL13, KRT80, FIMP1, TMCO2, GOLGA6L4, IL31RA, VSX2, COXFA4L2, COX7A1, FAM3D, AKAP7, LRIT3, ZIC4, TMPRSS5, UGT1A10,
ASB9, ASIC3, TAS1R1, STARD6, ARMS2, SLC9A3, INHBC, PODN, FAM209A, AMIGO1, ZC3H12D, CEBPE, KCNA6, ZNF703, SMIM17, ALAS2, ZP2, C7orf33, ZNF479, MAGEB17, ANKRD62, EPHA5, PDP2, KCNS2, SAMD5,
CHRNA6, VWA3A, CLEC4C, CDH10, VWA7, TADA1, WFDC8, ERICH6B, C2orf66, SCARF1, ANKRD63, ANKRD66, CTAGE9, KLK15, FSHR, AZIN2, FUT6, BCL2, CPN2, GBX2, PF4V1, PGM5, TAS2R43, TRAF3IP3, CXorf49C,
NKPD1, DNAH8, NPY2R, PHACTR3, MBOAT4, AOC1, VWC2L, TMPRSS12, AQP1, CD80, NKX6-2, PHGR1, SERPINB3, BCL2L15, FOXP3, STMND1, CCDC166, THEM5, RNF224, IL6ST-DT, HLA-DOB, SORL1, FARP2, MYCN, NFE2L1,
CALN1, IGF2BP2, MATR3, UBXN10, IPO4, TVP23C, GRIK4, PIM1, NUDT2, CADPS, ZCCHC18, GDPD3, DERL2, KLHL34, PCDH12, IL17C, GAD1, DGAT1, BTN3A2, MREG, ENDOD1, ZNF416, DUSP8, PHOX2A, SUCLA2,
TNRC6C, TRAM2, SAXO1, DACT1, VMA21, RBMS1, DTL, NAMPT, CSTF3, MPP2, LRRIQ1, PCNP, GOLGA8B, KLB, ZNF483, C1orf115, LRRTM4, CDKN2D, RIPK2, GLMP, TLNRD1

Decreased expression (106):
CHST4 SAP25 BTK TTLL10 CRB3 DPEP3 UBE2C HEPH COQ6 CFAP54 JSRP1 METTL27 INSL6 ALPL PARVA KCNJ8 CFAP299 ROBO2 PTGER4 TMEM272 C20orf204 STRIT1 FAM181B TMEM215 CNTNAP4
DPEP1 RSPH4A LAMA4 FAM107A ZBTB16 PTPRN ABCC9 SLC2A5 MERTK ACTA2 CCER2 CRB2 HPCAL4 CD8B GRIN3B DAND5 DNAJB13 FBXO47 FZD5 SPTBN5 SLC17A6 MMP3 PDGFRL LOX TRIL
THOC2 PNPLA5 C11orf52 GOLGA5 SFRP1 KDM4C BHMT SPATA32 FRS3 TYRO3 P3H3 LTBP3 CDCA2 ANKRD6 INHBA ACSS1 ST8SIA4 MAPK15 ASNS SPDYE12 SYN3 AMPD3 ALG9 EHD1 RPS27L
FAM219A SNUPN CRYGS SMARCC2 KPNA2 SYDE1 CHCHD6 ENGASE FBXL3 H1-1 MEGF10-DT ZNF25 MACROH2A1 MTHFSD SALL1 NOVA2 CD99L2 DDX1 TICAM1 CIT TTC4 NPIPB11 SPATA20 AZIN1 GATC
SNX22 GALNT12 RIPK1 SIAE DTNBP1 TTC1
